Organism: Homo sapiens
Source: Harmonizome dataset CMAP Signatures of Differentially Expressed Genes for Small Molecules
Set type: small molecule perturbation
Association: gene-small molecule associations by differential expression of gene following small molecule perturbation
Measurement: gene expression by microarray

Increased expression (97):
- ACVR1B (activin A receptor type 1B)
- ADAMTS13 (ADAM metallopeptidase with thrombospondin type 1 motif 13)
- AGGF1 (angiogenic factor with G-patch and FHA domains 1)
- AIM2 (absent in melanoma 2)
- AKAP13 (A-kinase anchoring protein 13)
- AKAP8L (A-kinase anchoring protein 8 like)
- AP1S1 (adaptor related protein complex 1 subunit sigma 1)
- ARHGEF12 (Rho guanine nucleotide exchange factor 12)
- BAX (BCL2 associated X, apoptosis regulator)
- BAZ1B (bromodomain adjacent to zinc finger domain 1B)
- BRD3OS (BRD3 opposite strand)
- BTN3A3 (butyrophilin subfamily 3 member A3)
- CACNB1 (calcium voltage-gated channel auxiliary subunit beta 1)
- CCRL2 (C-C motif chemokine receptor like 2)
- CDK13 (cyclin dependent kinase 13)
- CHST1 (carbohydrate sulfotransferase 1)
- CLTA (clathrin light chain A)
- COL1A1 (collagen type I alpha 1 chain)
- CTNS (cystinosin, lysosomal cystine transporter)
- DENND5B (DENN domain containing 5B)
- DGCR11 (DiGeorge syndrome critical region gene 11)
- DIAPH2-AS1 (DIAPH2 antisense RNA 1)
- DIRAS3 (DIRAS family GTPase 3)
- DSTYK (dual serine/threonine and tyrosine protein kinase)
- DYNC1LI2 (dynein cytoplasmic 1 light intermediate chain 2)
- EDA (ectodysplasin A)
- ELAVL3 (ELAV like RNA binding protein 3)
- ELOVL5 (ELOVL fatty acid elongase 5)
- GHRHR (growth hormone releasing hormone receptor)
- GPR137 (G protein-coupled receptor 137)
- GPR22 (G protein-coupled receptor 22)
- GREB1 (growth regulating estrogen receptor binding 1)
- GRM1 (glutamate metabotropic receptor 1)
- GSTA1 (glutathione S-transferase alpha 1)
- GSTT4 (glutathione S-transferase theta 4)
- H1-3 (H1.3 linker histone, cluster member)
- H4C3 (H4 clustered histone 3)
- HCLS1 (hematopoietic cell-specific Lyn substrate 1)
- HTR1E (5-hydroxytryptamine receptor 1E)
- INHBE (inhibin subunit beta E)
- IRF8 (interferon regulatory factor 8)
- IRS2 (insulin receptor substrate 2)
- KAT6A (lysine acetyltransferase 6A)
- KLHL22 (kelch like family member 22)
- LMNB1 (lamin B1)
- MAP1A (microtubule associated protein 1A)
- MARK2 (microtubule affinity regulating kinase 2)
- MDM4 (MDM4 regulator of p53)
- MECOM (MDS1 and EVI1 complex locus)
- MED31 (mediator complex subunit 31)
- MPPE1 (metallophosphoesterase 1)
- NECTIN1 (nectin cell adhesion molecule 1)
- NFATC1 (nuclear factor of activated T cells 1)
- NOX1 (NADPH oxidase 1)
- NPM3 (nucleophosmin/nucleoplasmin 3)
- NRP1 (neuropilin 1)
- PAPOLA (poly(A) polymerase alpha)
- PBX2 (PBX homeobox 2)
- PI4K2A (phosphatidylinositol 4-kinase type 2 alpha)
- PIK3R5 (phosphoinositide-3-kinase regulatory subunit 5)
- PIP5K1A (phosphatidylinositol-4-phosphate 5-kinase type 1 alpha)
- PKN2 (protein kinase N2)
- PMEL (premelanosome protein)
- PPP1R10 (protein phosphatase 1 regulatory subunit 10)
- PRDM16 (PR/SET domain 16)
- PRKAB2 (protein kinase AMP-activated non-catalytic subunit beta 2)
- PURA (purine rich element binding protein A)
- RAB3B (RAB3B, member RAS oncogene family)
- RAPGEF5 (Rap guanine nucleotide exchange factor 5)
- RORA (RAR related orphan receptor A)
- RPH3A (rabphilin 3A)
- RPL35A (ribosomal protein L35a)
- SH3BP2 (SH3 domain binding protein 2)
- SIRT5 (sirtuin 5)
- SLC1A7 (solute carrier family 1 member 7)
- SLC24A1 (solute carrier family 24 member 1)
- SLC25A30 (solute carrier family 25 member 30)
- SLC35E2A (solute carrier family 35 member E2A (pseudogene))
- SLC39A9 (solute carrier family 39 member 9)
- SMG1 (SMG1 nonsense mediated mRNA decay associated PI3K related kinase)
- SMG7 (SMG7 nonsense mediated mRNA decay factor)
- SNHG14 (small nucleolar RNA host gene 14)
- SNTA1 (syntrophin alpha 1)
- SPOCK2 (SPARC (osteonectin), cwcv and kazal like domains proteoglycan 2)
- STAC (SH3 and cysteine rich domain)
- STATH (statherin)
- STK4 (serine/threonine kinase 4)
- SYDE1 (synapse defective Rho GTPase activating protein 1)
- TNFRSF9 (TNF receptor superfamily member 9)
- TSC22D2 (TSC22 domain family member 2)
- TTLL5 (tubulin tyrosine ligase like 5)
- USP2 (ubiquitin specific peptidase 2)
- USP46 (ubiquitin specific peptidase 46)
- ZBTB44 (zinc finger and BTB domain containing 44)
- ZC3H7B (zinc finger CCCH-type containing 7B)
- ZFP36L2 (ZFP36 like 2 zinc finger CCCH-type)
- ZNF124 (zinc finger protein 124)

Decreased expression (96):
- A4GALT (alpha 1,4-galactosyltransferase (P1PK blood group))
- ACADSB (acyl-CoA dehydrogenase short/branched chain)
- ACTL8 (actin like 8)
- ALOX12P2 (arachidonate 12-lipoxygenase pseudogene 2)
- ALPK1 (alpha kinase 1)
- ARHGEF10L (Rho guanine nucleotide exchange factor 10 like)
- ARHGEF11 (Rho guanine nucleotide exchange factor 11)
- B9D2 (B9 domain containing 2)
- BACE1 (beta-secretase 1)
- BAHCC1 (BAH domain and coiled-coil containing 1)
- BMP4 (bone morphogenetic protein 4)
- BTBD2 (BTB domain containing 2)
- CAPN15 (calpain 15)
- CCDC69 (coiled-coil domain containing 69)
- CENPI (centromere protein I)
- CEP295 (centrosomal protein 295)
- CHPF (chondroitin polymerizing factor)
- CLBA1 (clathrin binding box of aftiphilin containing 1)
- CLSTN2 (calsyntenin 2)
- CNNM4 (cyclin and CBS domain divalent metal cation transport mediator 4)
- DGAT1 (diacylglycerol O-acyltransferase 1)
- DNAL4 (dynein axonemal light chain 4)
- DOCK1 (dedicator of cytokinesis 1)
- ERN2 (endoplasmic reticulum to nucleus signaling 2)
- ETV6 (ETS variant transcription factor 6)
- EVPL (envoplakin)
- FBXO31 (F-box protein 31)
- FBXO4 (F-box protein 4)
- FRMD1 (FERM domain containing 1)
- GALNT12 (polypeptide N-acetylgalactosaminyltransferase 12)
- GINS4 (GINS complex subunit 4)
- GPATCH2L (G-patch domain containing 2 like)
- GTF2H3 (general transcription factor IIH subunit 3)
- GUSBP3 (GUSB pseudogene 3)
- HLA-J (major histocompatibility complex, class I, J (pseudogene))
- HOXA4 (homeobox A4)
- KDM7A (lysine demethylase 7A)
- KDM8 (lysine demethylase 8 (putative))
- KLHL12 (kelch like family member 12)
- LIN7A (lin-7 cell polarity scaffold A)
- LINC03124 (long independently transcribed non-coding RNA 3124)
- LMCD1 (LIM and cysteine rich domains 1)
- LY6D (lymphocyte antigen 6 family member D)
- MAP3K6 (mitogen-activated protein kinase kinase kinase 6)
- MC1R (melanocortin 1 receptor)
- MGAT4A (alpha-1,3-mannosyl-glycoprotein 4-beta-N-acetylglucosaminyltransferase A)
- MRPS18C (mitochondrial ribosomal protein S18C)
- MTCP1 (mature T cell proliferation 1)
- NT5E (5'-nucleotidase ecto)
- NUDT18 (nudix hydrolase 18)
- NXPE3 (neurexophilin and PC-esterase domain family member 3)
- OR2B6 (olfactory receptor family 2 subfamily B member 6)
- OR2F1 (olfactory receptor family 2 subfamily F member 1)
- OSMR (oncostatin M receptor)
- PDE6B (phosphodiesterase 6B)
- PGM1 (phosphoglucomutase 1)
- PIPOX (pipecolic acid and sarcosine oxidase)
- PLA2G4C (phospholipase A2 group IVC)
- PRKAR1B (protein kinase cAMP-dependent type I regulatory subunit beta)
- PYGB (glycogen phosphorylase B)
- RAB30 (RAB30, member RAS oncogene family)
- RAD51AP1 (RAD51 associated protein 1)
- RALGPS2 (Ral GEF with PH domain and SH3 binding motif 2)
- RASSF2 (Ras association domain family member 2)
- RPAP1 (RNA polymerase II associated protein 1)
- S100A7 (S100 calcium binding protein A7)
- SCHIP1 (schwannomin interacting protein 1)
- SERPINA5 (serpin family A member 5)
- SERPINF1 (serpin family F member 1)
- SGCG (sarcoglycan gamma)
- SLC27A6 (solute carrier family 27 member 6)
- SLIT2 (slit guidance ligand 2)
- SLPI (secretory leukocyte peptidase inhibitor)
- SPIDR (scaffold protein involved in DNA repair)
- SPINK5 (serine peptidase inhibitor Kazal type 5)
- STX1A (syntaxin 1A)
- TBX19 (T-box transcription factor 19)
- TENT5C (terminal nucleotidyltransferase 5C)
- TEP1 (telomerase associated protein 1)
- TMEM242 (transmembrane protein 242)
- TNFSF18 (TNF superfamily member 18)
- TRDMT1 (tRNA aspartic acid methyltransferase 1)
- TRIM16 (tripartite motif containing 16)
- TRMT2B (tRNA methyltransferase 2B)
- UAP1L1 (UDP-N-acetylglucosamine pyrophosphorylase 1 like 1)
- UBQLN4 (ubiquilin 4)
- USB1 (U6 snRNA biogenesis phosphodiesterase 1)
- VWA1 (von Willebrand factor A domain containing 1)
- YIF1B (Yip1 interacting factor homolog B, membrane trafficking protein)
- ZDHHC11 (zDHHC palmitoyltransferase 11)
- ZFTRAF1 (zinc finger TRAF-type and ring finger containing 1)
- ZNF276 (zinc finger protein 276)
- ZNF480 (zinc finger protein 480)
- ZNF510 (zinc finger protein 510)
- ZNF652 (zinc finger protein 652)
- ZNF696 (zinc finger protein 696)

Gene set: serotonin-5268
